Set: Genes Down-Regulated In Vehicle Treated PBMCs From Friedreich Ataxia Carriers Vs Controls GSE30933
Species: Mus musculus
Database: Enrichr library HDSigDB Mouse 2021
Study: GSE30933
Set type: gene signatures collected for Huntington's disease research
Resource: https://www.hdinhd.org/

Genes (544):
Phf21a, Pbk, Gar1, Znhit3, Ube2t, Thrap3, Stip1, Etfdh, Slc27a2, Mdm4, Ceacam2, Rnf145, Dazap2, Il2ra, Matr3, Pdcd5, Rft1, Tmsb15a, Foxo1, Psip1, Dcun1d5, Cpne1, Gprasp3, Vezf1, Oip5,
Nfat5, Cmc2, Sgpp1, Jsrp1, Dlgap5, Ica1l, Entpd7, Hspa8, Pmpcb, Gorab, Psmd13, Zwint, Ckap5, Fam20b, Rpl34, Alkbh3, Syncrip, Pno1, Slc30a5, Psmb9, Actn1, Riox1, Mrpl13, Ablim1, Cfap47,
Glrx5, Plk1, Mtch2, Radx, Mrps33, Rab2b, Flnb, Adnp, Arap2, Mycbp2, Gipc1, Csnk1g3, Il2rb, Pogk, Tfrc, Polr1f, Vdac2, Myo1b, Lig3, Itk, Pmepa1, Ppihl, Prg4, Rpusd4, Raver1,
Hmmr, Melk, Gramd1c, Nfkbia, Tram1, Rcc1, Twnk, Ptk2, Marchf3, Ncapg, Nek1, Clic5, Kif2c, F2rl1, Pus3, Camkmt, Dtx1, Farsb, Trim38, Asxl2, Rpl27a, Ap3b1, Exosc6, Acat2, Trim37,
Syne2, Epm2a, Tmem106c, Selenoh, Cnn3, Naxe, Atf6b, Ddt, Gpr26, Capza1, Rrm1, Zbtb20, Ltbp2, Rnf141, Ebna1bp2, Tmem87a, Rnase10, Paics, Nip7, Ska2, Trnt1, Cdk6, Gpx7, Ccnd2, Psme1,
Nck2, Fzd3, Psat1, Hoxa7, Stn1, Baz1a, Lyrm4, Ccnb2, Mrpl1, Mrto4, Zdhhc20, Rbks, Nbn, Scaf4, Kif23, Macf1, Mybl2, Mkln1, Tmem237, Mcm4, Taf15, Elp2, Lysmd1, Rims4, Vma21,
Slc38a11, Rrp15, Rab3gap1, Aspm, Prdm14, Ubap2, Dek, Kcmf1, Tmem200a, Rrs1, Tspan31, Phf20, Bloc1s5, Cdca2, Laptm4b, Gatad2b, Mycn, Tmem121, Cd28, Suds3, Tnfrsf10b, Rbm22, Zyg11b, Edem3, Ccne1,
Bzw2, Slc39a14, Ago2, Nsd1, Gfi1, Rapgef1, Ccna2, Usp9y, Ddx21, Fbxo7, Pdcd10, Gpr171, Pim1, Sco1, Eif4ebp2, Clns1a, Fbxo5, Rdh10, Stat1, Ahctf1, Dnaaf5, Ero1a, Exo1, Taf5l, F5,
Chd8, Polr1b, Irs1, Tent4b, Mff, Mettl16, Rps6ka3, Igsf9b, Serbp1, Otud4, Ube2g1, Rps6kb1, Taok1, Rassf2, Rplp1rt, Tfam, Ggnbp2, Cdk17, Tatdn1, Ckap2l, Ccdc102a, Ppp2r2b, Pcf11, Nae1, Kctd20,
Hsph1, Lcn12, Sdad1, Ldb2, Uchl5, Chaf1b, Anln, Lmbrd1, Cnot1, Mcm7, Rab29, Dlat, Slc35b3, Ccnd1, Lpin1, Timeless, Gpr142, Oprd1, Bub1b, Mtrr, Abt1, Ccdc120, Dctpp1, Pole3, Gimap4,
Dars2, Erh, Golga7, Noct, Epc1, Slc5a11, Man2a1, Cdk12, Patj, Cd33, Lef1, Slc25a40, Rif1, Serpine2, Trim44, Psmd11, Ska3, Xbp1, Sfxn2, Ttc19, Trub2, Lpp, Med4, Sfmbt2, Xiap,
Psma2, Brcc3, Eml4, Szrd1, Rsbn1, Cep20, Rbm15, Brca1, Hspa9, Slc9b2, Cep135, Lif, Spc25, Atp6v0a2, Itpr1, Mrps6, Cyp7b1, Map4, Ube2j1, Lypla1, Atxn2, Psmb2, Suv39h2, Hoxb4, Gpn1,
Myb, Prr15l, Kctd7, Mrps10, Ank3, Smg1, Mocs3, Gmnn, Orc1, Pus7, Slc25a10, Cyp20a1, Gtpbp4, Pgm2l1, Snrk, Uri1, Slc25a36, Trrap, Rnf19a, Denr, Ccnh, Vbp1, Ttk, Mmadhc, Mpzl3,
Gnas, Ndfip2, Dtl, Ptma, Nop16, Utp15, Smc3, Diaph1, Tmem97, Kif14, Dynlt2b, Setd3, Usp9x, Mrpl11, Cmss1, Arhgap12, Rpp40, Srf, Fbln7, Eef1e1, Fam89a, Slc5a8, Trip13, Kif20a, Zdhhc23,
Il1f10, Brd4, Rad54l, Paip2, Lactb2, Fbxo42, Pgm1, Sde2, Ankfy1, Cep55, Bahd1, Bnip3, Arl6ip1, Atp2c1, Meox1, Dkc1, Rnf144a, Glo1, Cdc123, Ctnnal1, Mrps17, Poglut3, Apc2, Apool, Birc6,
Ss18l2, Akap13, Slc5a3, Adprm, Ociad2, Dck, Armcx2, Cep350, Ddx47, Eif4a2, Kif2a, Aldoc, Cct4, Vcp, Wdr12, Abi1, Ltv1, Mrpl3, Mpc2, Mrpl18, Frmd3, Taf8, Cdk1, Coq10b, Rab10,
Cerk, Elavl1, Nfix, Acsbg2, Catip, Sfxn1, Eif4g2, Ado, Cdc25a, Pigk, Psma3, Lins1, Cabyr, Rdm1, Ccni, Sdr16c5, Ube2d3, Hacd4, Rnf216, Fkbp11, Grm2, Dscc1, Etf1, Ints6, Ndufb5,
Ccdc71, Tomm20, Hsp90aa1, Ldha, Mapk1, Tent5c, Rnls, Tyms, Srebf1, Ska1, Tpx2, Rab2a, Med12, Bccip, Snta1, Suz12, Tpr, Ndc1, Itch, Rab22a, Ece2, Fam171a1, Ldlr, Clasp1, Tspan15,
Srpk1, Ino80d, Efhb, Uqcrh, Chrnb2, Pcnp, Pcgf6, Cwc25, Mettl14, Recql, Trmt10a, Fam107b, Myh10, Ift38, Khdrbs1, C1qbp, Cdkn3, Tcaf2, Aplf, Smarca4, Nup205, Nup155, Polq, Kif15, Cggbp1,
Cox10, Syt15, Tmx2, Chd3, Magee2, Cdca7, Cenpe, Tspan5, Chek1, Cenpa, Gbp2b, Lemd3, Il17rb, Dusp12, Riok1, Hipk2, Top2a, Ipcef1, Trmt44, Nxt1, Casd1, Bpnt2, Hyal3, Mrpl32, Wtap,
Stil, Rnaseh1, Pycr1, Arid1a, Lsm5, Rapgef6, Gne, Hpdl, Ywhaq, Haus2, Sapcd2, Fbxw7, Ddias, Pole2, Timm17a, Rad51c, Hes6, Slc7a1, Nusap1, Lmo7, Qtrt2, Col6a3, Cav3, Tgif2, Cd44,
Ascc1, Cenpf, Prim1, Hspa14, Tgm6, Anxa11, Stk39, Naca, Rcl1, Cd320, Rfc5, Asb1, Fanci, Sec62, Gemin2, Slc25a17, Rpap2, Spindoc, Uqcr10
